SA-1457336
Homo sapiens, Enrichr library LINCS L1000 Chem Pert Consensus Sigs

Set type: genes differentially expressed after treatment with a drug or compound
Resource: https://maayanlab.cloud/sigcom-lincs/#/Download

Up-regulated or higher (248):
ABAT, ABCB1, ABCG2, ACP6, ADGRG1, ADORA2B, AGT, AIM2, AKR1C1, AKR1C3, ANPEP, APOBEC3B, ARNT2, ARPP19, ASPH, ATP13A3, ATP8B4, B3GNT2, BCL2, C1QBP, CA12, CA2, CA8, CANX, CAV1,
CBS, CBX1, CD164, CD320, CD59, CDH1, CDH3, CEMIP, CERS2, CHGB, CHI3L2, CHN1, CKB, CKS1B, CLDND1, CNN3, COG2, COL15A1, COL4A5, COPA, CPM, CSRP2, CX3CR1, CXCL13, CXCL14,
CYB5R2, CYP1B1, DLG5, DMD, DNMT1, DRC9, DSP, EDNRB, EFHD1, EGLN3, ELOVL5, EMID1, ENPP2, EPCAM, EPS8, FABP6, FANCL, FASN, FCER2, FCGBP, FEN1, FGFR2, FKBP4, FRYL, FZD5,
GAL, GCLC, GCLM, GFAP, GINS2, GNG4, GPC1, GPER1, GPR37, GPRC5B, GRAMD2B, GRB7, GRIA2, HEY1, HILPDA, HSD11B2, IARS2, ID2, IGFBP5, IGSF3, IL17RB, IL1RAP, IL6R, ILF2, IRF8,
ITGAV, ITGB4, JADE2, KLK6, KRT14, KRT16, KRT17, KRT19, KRT6B, LHPP, LIMA1, LITAF, LOX, LYN, MAGEA12, MAGEA3, MAGEA6, MAMLD1, MAP7, MCM6, MET, MKNK1, MMP1, MMP10, MMP3,
MREG, MRPS30, MS4A1, MT3, MTMR4, MYB, MYOF, NAT1, NDRG1, NDRG2, NDUFAF4, NEBL, NFIL3, NMB, NMD3, NPY1R, NRCAM, NTRK2, NXT2, P3H2, PAICS, PALLD, PAM, PARP2, PCNA,
PDCD6, PDHX, PEA15, PGAM1, PGBD5, PLOD2, PLP1, PLXNA1, PMP2, PMP22, POSTN, PPFIA1, PRKD3, PRNP, PRPS2, PSD3, PSMD10, PTER, PTGER3, PTPRZ1, PTRH2, PWP1, RAB38, RAB5C, RASGRP1,
RBBP8, RHOBTB3, RHOH, RIMS3, RPA3, RPRD1A, RRAS2, S100B, SCD, SCG2, SCGB1D2, SCN3A, SCPEP1, SCRG1, SDC4, SDHAF3, SEC14L2, SELENOF, SELENOP, SERPINA1, SERPINE2, SHC1, SLC16A1, SLC25A1, SLC26A2,
SLC27A2, SLC2A1, SLC39A14, SLC39A6, SLC5A6, SLC7A5, SNAP25, SNX10, SORD, SPINT2, SPRY2, SRSF1, SSX2IP, STAP1, STC2, STEAP3, STK26, SUPT16H, SYBU, TASOR2, TES, TGFBI, TIMP3, TMEM14A, TMEM158,
TMT1A, TNC, TNFRSF11B, TNFSF10, TOP2A, TOX, TPBG, TPD52L1, TRAF3IP2, TRIB2, TRIM2, TRIP13, TSPAN7, TUBGCP4, TYMS, UBA2, UBE2K, VEGFA, VSNL1, WEE1, YWHAH, ZFP36L2, ZNF395

Down-regulated or lower (246):
DKK1 PKIA POLR1D EPHA3 TESC MYH11 ALDH1A3 MSLN BID FSTL1 CHIT1 DEFA4 LYPD1 SLC24A3 BMP4 FIS1 VIM NFIB SPINK1 ANXA6 SMPX FCER1G FAT4 TNNI1 HSD11B1
TFPI RNASE1 CFD ALOX5 SLURP1 MYOM1 TNNC2 PDGFRL ATP2A2 ZNF423 UPK1A MB YPEL5 SLPI CYB5R1 DDIT4 MALL PGD CD52 MZB1 AQP9 RPIA AMPD1 KDM5A UQCRH
PLN ATP5F1E PCDH9 TSPAN8 LSM5 RPS17 SRGN ATP1A2 MN1 HOMER1 CLC DAPK1 C5AR1 S100A12 PFKM F5 RRAGD KLHL41 VWF IL1R1 PTK6 CD36 EEF1D TNNC1 ZFPM2
CRP COX7A1 GPX2 BMP6 CPA3 UPK3B ITGBL1 STXBP2 TNFAIP2 SUCO MYH2 SERPINB9 ULK2 ICAM2 PLA2G15 SCYL3 RAPGEF2 GAS1 TBC1D8 CRISP3 LAMA2 ALDOA F2RL1 LDHB CILP
APOD GYG1 ZNF586 ALAS2 ZSCAN18 KRT13 PTGIS EPN2 OLFM4 GNG11 PRELP LST1 LYZ VAMP5 HGD COX7C LEPR CFB ANXA3 GPX3 HECA CEACAM6 ALDH1A1 CKM G0S2
CHMP6 AKAP12 UQCRB RPS27L TPPP3 TYROBP IL15 DPYSL3 HK3 MSRB2 RARRES1 COLEC12 DUSP4 IFI27 FABP4 LCN2 GATA6 JCHAIN CACNA2D2 TFPI2 VNN1 CYP4B1 TACC2 FGL1 SST
RUFY2 CHAC1 TPM2 CD300A FGF13 DUSP5 ARG1 SIM2 RGS4 COL5A2 GCNT3 CSRP1 PAN2 CAMP CEACAM8 CFH TXNL1 SOX11 CLEC2B TIMM9 CDH5 MGLL FAXDC2 PDLIM5 ENO3
RPL36 PALMD LXN ABCA8 MFAP4 DEFB1 TCN1 DES DYSF ANXA1 TCF21 KLK13 CRIP2 PLBD1 ACTN2 AIF1 C6 DCN XPNPEP1 IL1RN KLK11 BTG2 GMPR MYL2 TM4SF4
FGR NID2 EPHA2 LTA4H POMZP3 CRNN HBD SLC44A4 STK38 FCGR3B MYH7 RNF11 PTPN13 PDLIM3 FCN1 QPCT GRN MGP NT5C2 DNAJB1 FBLN1 TMC5 ALDH1A2 FKBP11 S100P
TLE4 HBB PLA2G2A CSRP3 TNNI2 ADGRG6 STK10 CD55 S100A8 CLIC5 KLK10 PTX3 LY96 SFRP4 TGM3 TXNIP PEG3 EML1 SYNE1 ADH1B AGR2
